Organism: Homo sapiens
Source: Harmonizome dataset LINCS L1000 CMAP Signatures of Differentially Expressed Genes for Small Molecules
Set type: small molecule perturbation
Association: gene-small molecule associations by differential expression of gene following small molecule perturbation
Measurement: gene expression by L1000 assay

Increased expression (58):
- EXPH5 (exophilin 5)
- STC1 (stanniocalcin 1)
- NQO1 (NAD(P)H quinone dehydrogenase 1)
- NIBAN1 (niban apoptosis regulator 1)
- IFRD2 (interferon related developmental regulator 2)
- AQP1 (aquaporin 1 (Colton blood group))
- ELF3 (E74 like ETS transcription factor 3)
- LDHB (lactate dehydrogenase B)
- VAV3 (vav guanine nucleotide exchange factor 3)
- PLAAT4 (phospholipase A and acyltransferase 4)
- SLC34A2 (solute carrier family 34 member 2)
- RGS2 (regulator of G protein signaling 2)
- TNFSF10 (TNF superfamily member 10)
- SFRP1 (secreted frizzled related protein 1)
- CFI (complement factor I)
- ST6GALNAC5 (ST6 N-acetylgalactosaminide alpha-2,6-sialyltransferase 5)
- BBOX1 (gamma-butyrobetaine hydroxylase 1)
- CEMIP (cell migration inducing hyaluronidase 1)
- WFDC2 (WAP four-disulfide core domain 2)
- MET (MET proto-oncogene, receptor tyrosine kinase)
- LPAR6 (lysophosphatidic acid receptor 6)
- ASRGL1 (asparaginase and isoaspartyl peptidase 1)
- EPHB2 (EPH receptor B2)
- ADM (adrenomedullin)
- ZBTB18 (zinc finger and BTB domain containing 18)
- MT1X (metallothionein 1X)
- 1060P11.3
- FOSB (FosB proto-oncogene, AP-1 transcription factor subunit)
- HP (haptoglobin)
- LRP4 (LDL receptor related protein 4)
- RETREG1 (reticulophagy regulator 1)
- SPRY1 (sprouty RTK signaling antagonist 1)
- TIMM22 (translocase of inner mitochondrial membrane 22)
- WLS (Wnt ligand secretion mediator)
- TFPI2 (tissue factor pathway inhibitor 2)
- TRIM2 (tripartite motif containing 2)
- SERPINE2 (serpin family E member 2)
- HCP5 (HLA complex P5)
- WNT5A (Wnt family member 5A)
- MT1F (metallothionein 1F)
- CSRP2 (cysteine and glycine rich protein 2)
- CSGALNACT1 (chondroitin sulfate N-acetylgalactosaminyltransferase 1)
- SATB2 (SATB homeobox 2)
- MT1G (metallothionein 1G)
- SCN3A (sodium voltage-gated channel alpha subunit 3)
- NDRG1 (N-myc downstream regulated 1)
- CP (ceruloplasmin)
- ALDH1A3 (aldehyde dehydrogenase 1 family member A3)
- NT5E (5'-nucleotidase ecto)
- FGFR1 (fibroblast growth factor receptor 1)
- PDLIM5 (PDZ and LIM domain 5)
- NPY (neuropeptide Y)
- PCK1 (phosphoenolpyruvate carboxykinase 1)
- SPON1 (spondin 1)
- MKNK1 (MAPK interacting serine/threonine kinase 1)
- MT1E (metallothionein 1E)
- VTCN1 (V-set domain containing T cell activation inhibitor 1)
- DHRS3 (dehydrogenase/reductase 3)

Decreased expression (21):
AKR1B10 CALML5 CCND1 CD24 DKK1 FABP4 FAS FLNA HPGD MLANA NDN NPY1R NRIP1 PAICS PRKCZ SCUBE2 TENT5A TFRC TSPAN3 TYRP1 USP7

Gene set: BRD-U51024685_HG-6-64-01_MCF7_24_h_10_um
